Gene set: Cyclobenzaprine
Species: Homo sapiens
Database: Enrichr library LINCS L1000 Chem Pert Consensus Sigs
Set type: genes differentially expressed after treatment with a drug or compound
Resource: https://maayanlab.cloud/sigcom-lincs/#/Download

Up-regulated or higher (241):
USP14, SPRY2, SPARCL1, CXCL12, MSMO1, BAMBI, S100A7, ANK2, CHL1, COL3A1, S100A12, RNASE2, KRT1, MAPK13, GAS1, PRTN3, ANPEP, SORBS1, BEX1, IQGAP2, MRPS16, LY6D, SRSF6, TUBB2A, S100P,
OSBPL1A, TMT1A, SCD, HOMER1, TCL1A, CPA3, BASP1, EIF4B, MMP3, NMI, MXI1, CEACAM8, SET, EPX, HSPA8, SPINK2, PKIG, SLC26A3, PLGRKT, CYTL1, KRT23, DYNLRB1, LTBP1, SLC2A5, EIF4EBP2,
FLG, QTMAN, RNF128, ADGRL4, UBE2C, SELL, AOC1, FABP7, FABP1, PLP1, FCGRT, GALNT1, RAC2, TCN1, IRF1, IDI1, IFI27, EIF5, HSPD1, TARBP1, CAPN3, TFPI, SPINK1, PTGER4, OLFM4,
ATP5MC2, IGFBP5, GAP43, MME, OAT, GATM, KRT14, SLC4A4, LY75, RPL36, HMGCS1, PSME1, PDGFD, YPEL5, MPO, DDIT4, CRISP3, MGAM, TAC1, ST6GALNAC2, LAMC1, LTF, ARG1, TNFAIP6, TARP,
COCH, IGBP1, PRG2, ZIC1, UBA7, CD302, FAIM, CALML3, PPARG, S100B, PMP2, GPM6B, PNMA2, HEPH, PTN, SERPINB4, MMP1, LOX, IGLL1, COL6A3, PTX3, CD83, G0S2, BPI, PLN,
MSRA, CAMP, PIR, MMP8, TSPAN8, DAXX, RUBCNL, AKR1B10, CKS2, TOMM20, PTP4A2, ATP1A2, TPBG, CTSK, PENK, APOM, TENT5A, COX5B, MKNK2, SH3BGRL, HMOX1, LGR5, GLDC, ADD3, DEFA4,
ACTA2, YWHAB, MS4A3, PLBD1, LYST, TMEM38B, CXCL14, PUF60, SATB2, S100A9, ZNF91, TPK1, COL15A1, PNRC1, CDH3, CDKN1B, VCAM1, TYRP1, CFDP1, ACOX2, KLF2, BTG1, PIGT, FTO, IRS2,
NRN1, KDM3A, MARCKS, MATN2, ARHGEF6, PDZK1, CYP4F3, CLC, RNASE3, LYN, IFI6, PHF1, RETN, GGH, ABCA8, NSG1, LEPR, SPINK5, AK4, PMEL, RGS1, CXCL8, ZG16, FCGBP, BRD2,
SPATS2L, CNN1, DPH2, ACSF2, RCAN1, DMAC2L, NRIP3, ID4, PAN2, NPC2, CD59, SOBP, KHDRBS3, ERLIN2, RGL1, MYLIP, DYSF, UCHL1, PRUNE2, RSRP1, ATF3, IFRD1, RAP2A, RNF167, F8,
CSRP2, MAP1LC3B, FCN1, PCOLCE2, PI3, RABGAP1, AHCY, CST7, CCNG1, SKAP2, RPS4Y1, CTSG, MNDA, EIF3E, MARCKSL1, DIO1

Down-regulated or lower (249):
CPT1A, PEA15, SOCS3, TOR4A, TMSB15A, FUCA1, MN1, POLG2, RAB20, LYZ, CBFA2T3, PIEZO1, YIPF3, C4BPA, CDC42EP3, CNIH4, RAP1GAP2, KRT7, HOXB2, PPP4R3A, CORO1C, ARG2, GOLPH3, MYRF, CADM1,
DOCK4, PRKCZ, TFF1, MRPL12, HPSE, SNX10, GNPTAB, PGC, KRT17, SMC1A, RAB40B, SLCO3A1, ADARB1, TLN1, SIRT3, MYH10, EXT1, C2CD2, DBN1, ADAMTS1, RBM4, MEST, PAPSS2, VPS72, ARNT2,
HOXC10, LY6E, PLXNB2, ADGRE2, CD44, FCN3, RRAS2, PRSS8, UPK1B, NXN, PLD3, SLC20A1, L1CAM, NCAPD3, WDR26, TENT4A, MYOF, DOCK9, GPX1, KRT8, CD9, INPP5A, DAPK1, GPNMB, SLC12A7,
LAMA5, TGM2, MICAL2, IDH3A, ADGRE5, ABCA3, CARMIL1, NOTCH2, ATP9A, FASN, SLC34A2, SCNN1A, PRNP, KRT18, TM9SF3, FOXF1, SHC1, NIPBL, TFPI2, SPOCK1, GPRC5A, AXL, NRGN, BRD9, JCHAIN,
FUT1, TBC1D9, LIMCH1, NARS2, CXCL9, ARHGEF3, PDAP1, CASP10, THBS2, EPS8L2, CTSC, MAP7, TIMP1, CD40, GABRE, FOLR1, ABCG1, CASP8, ID1, MCOLN1, GNAI1, ACADL, CDR2L, NDNF, CD151,
PDXK, SGK1, CELSR1, EPAS1, PON3, TFAP2C, SEL1L3, CDC42EP1, DNM3, HOXC6, BPIFA1, RTN1, CALCRL, SOCS1, MARCO, SDS, SYNGR2, LRP5, CAMSAP2, SCGB1A1, ABCC10, PTPN3, CAPN1, LMO3, ST6GALNAC5,
EZR, NNMT, GAB2, MSLN, MAGEA4, STAT3, ALOX15B, MET, SLC39A8, ARHGAP29, EEF1A2, NCOR2, SOAT1, FGA, COL4A2, SPOCK2, DEGS1, LDOC1, KYNU, STK17A, PALLD, PGRMC2, CSK, GRAMD2B, TBC1D2,
RGS10, MAGEB2, COBLL1, PXDN, ODC1, EHD2, DTL, NUP85, RRBP1, TMPRSS3, CALR, TFAP2A, CCR2, HOXB6, SLC4A2, ISYNA1, PAFAH1B1, NELL2, FKBP4, GRK5, CNPY3, OGFOD3, MIOS, TIGAR, SFTPC,
NIT1, C1QA, SFTPB, COL4A5, TXNIP, MAOA, S100A8, SLC38A1, SOCS2, SEC14L1, TNFRSF21, AMIGO2, LMNB2, COL4A6, PERP, TRIB3, BST2, RNH1, GNAS, STIMATE, HOXD1, SPP1, PFDN2, PLXNA2, OSMR,
ECI1, TLR4, TMEM259, PRKCQ, CIT, SFTPA2, ADI1, CD55, EPS8, SPTSSA, TIMM17A, TFCP2, SLC7A5, CNTNAP2, SFTPD, SLCO4A1, BGN, NVL, ZBED2, P3H2, CARD10, TNS3, CXCL2, TGFB1
